CPC011 PC3 24H-carmofur-10.0
Homo sapiens, Enrichr library LINCS L1000 Chem Pert

Set type: genes differentially expressed after treatment with a drug or compound
Resource: https://clue.io/

Up-regulated or higher (32):
- RTN3 (reticulon 3)
- GDI2 (GDP dissociation inhibitor 2)
- PTMA (prothymosin alpha)
- REX1BD (required for excision 1-B domain containing)
- DNAI2 (dynein axonemal intermediate chain 2)
- WNT7A (Wnt family member 7A)
- WSB2 (WD repeat and SOCS box containing 2)
- G3BP2 (G3BP stress granule assembly factor 2)
- CCR9 (C-C motif chemokine receptor 9)
- NOS3 (nitric oxide synthase 3)
- DYRK1B (dual specificity tyrosine phosphorylation regulated kinase 1B)
- APOE (apolipoprotein E)
- APMAP (adipocyte plasma membrane associated protein)
- CEP72 (centrosomal protein 72)
- CDKN2D (cyclin dependent kinase inhibitor 2D)
- ARHGEF15 (Rho guanine nucleotide exchange factor 15)
- TANC2 (tetratricopeptide repeat, ankyrin repeat and coiled-coil containing 2)
- CLDN7 (claudin 7)
- HNRNPH3 (heterogeneous nuclear ribonucleoprotein H3)
- AKT1 (AKT serine/threonine kinase 1)
- NSMAF (neutral sphingomyelinase activation associated factor)
- HNF4G (hepatocyte nuclear factor 4 gamma)
- CD58 (CD58 molecule)
- GRB10 (growth factor receptor bound protein 10)
- ABHD2 (abhydrolase domain containing 2, acylglycerol lipase)
- IDH2 (isocitrate dehydrogenase (NADP(+)) 2)
- ADSS2 (adenylosuccinate synthase 2)
- LMF2 (lipase maturation factor 2)
- TMEM97 (transmembrane protein 97)
- COPZ2 (coat protein complex I subunit zeta 2)
- ATP1A1 (ATPase Na+/K+ transporting subunit alpha 1)
- ATF1 (activating transcription factor 1)

Down-regulated or lower (31):
- ATP2B1 (ATPase plasma membrane Ca2+ transporting 1)
- SEC22B (SEC22 homolog B, vesicle trafficking protein)
- LSR (lipolysis stimulated lipoprotein receptor)
- ODR4 (odr-4 GPCR localization factor homolog)
- ZNF862 (zinc finger protein 862)
- EFCAB11 (EF-hand calcium binding domain 11)
- CNOT7 (CCR4-NOT transcription complex subunit 7)
- PGRMC1 (progesterone receptor membrane component 1)
- HROB (homologous recombination factor with OB-fold)
- RPN1 (ribophorin I)
- P4HA2 (prolyl 4-hydroxylase subunit alpha 2)
- BTN3A1 (butyrophilin subfamily 3 member A1)
- SNTB2 (syntrophin beta 2)
- AKIRIN2-AS1
- DIAPH1 (diaphanous related formin 1)
- ANKRD27 (ankyrin repeat domain 27)
- ZNF821 (zinc finger protein 821)
- EPAS1 (endothelial PAS domain protein 1)
- DOCK6 (dedicator of cytokinesis 6)
- TFDP1 (transcription factor Dp-1)
- OXCT1 (3-oxoacid CoA-transferase 1)
- SINHCAF (SIN3-HDAC complex associated factor)
- ANKRD36BP2 (ankyrin repeat domain 36B pseudogene 2)
- HSPH1 (heat shock protein family H (Hsp110) member 1)
- C2CD2 (C2 calcium dependent domain containing 2)
- MAPKBP1 (mitogen-activated protein kinase binding protein 1)
- CDC42 (cell division cycle 42)
- AJAP1 (adherens junctions associated protein 1)
- RUVBL1 (RuvB like AAA ATPase 1)
- GATA2 (GATA binding protein 2)
- AURKA (aurora kinase A)
